CKB
Homo sapiens, Enrichr library LINCS L1000 CRISPR KO Consensus Sigs

Set type: genes differentially expressed after knockdown, knockout, mutation or overexpression of the named gene
Resource: https://maayanlab.cloud/sigcom-lincs/#/Download

Up-regulated or higher (247):
KRT13 EIF1AY ALCAM NIPSNAP2 DACH1 CDH3 SORD CCN2 MMP12 CLEC11A RDH11 MZB1 LMNB1 MYH10 GMDS KLHL23 ARHGDIB NMU SATB2 JCHAIN PDLIM3 NEDD9 EIF4E HEY1 CDS1
KLK10 ID3 CIAO3 TGFA GGCT ZW10 TACSTD2 TFF1 TSPAN12 CDK14 ID1 BPHL VDAC1 TOX3 CAMK2N1 DERA ODC1 ACYP1 GPA33 CDKN1B SLC44A4 IFT57 PLA2G12A NEBL MGP
OTULINL SYNE2 RARRES1 GALNT6 RWDD3 SLC12A2 ARHGAP6 CDC42EP3 MTERF3 CHST15 SEPHS1 DEGS1 XK CIAPIN1 TSPAN1 LYZ ZNF184 STAR NDRG1 CEP55 ALDH5A1 LXN SRGN PAK1 SMCO4
DPEP1 S100A8 UBR7 FERMT1 CD93 UFM1 ABCG1 AEBP1 BORA SPAG1 TFF3 EMILIN1 ENOPH1 BGN CSGALNACT1 RPS4Y1 CDH1 PALLD LCN2 PLN PKP4 SIX1 SORL1 GPRC5A KRCC1
CD9 DDAH2 NQO2 PCNX4 RFC5 SMAD6 C7 LSM5 ZMIZ1 NR2F1 DDIT4 LEF1 ZNF185 SPARC ID4 NFYB FBP1 NUDT4 FABP1 SYBU RBM12B PCCA PTCH1 SPINT2 KLK2
S100A12 MATN2 ZNF623 LIMCH1 LAMP3 SCNN1A IGFBP5 IGFBP2 NKX3-1 NSMCE4A SCRIB BMP6 CXCL1 SERINC5 CALML4 ABHD10 ACAT2 MYB EPCAM VIM KDM5D AMACR CSTA GREM1 BPGM
CANT1 CRYBG1 IMPA2 KIF23 KLK3 ANXA6 PLK1 CASP6 CERS6 NVL ENO2 HTATSF1 IMPACT MYH11 SH3YL1 EIF4B MSMB RFNG SDC1 ANOS1 SERPINB6 TAF9B DCXR CLDN3 OLFM4
PRUNE2 TMEM106C PI3 TDP1 LTA4H WFDC1 ITM2C XPO7 TMEM100 PUF60 NANS TM7SF3 PRPF4 NELL2 KCTD12 ACTA2 CALML3 HSDL2 RHCG ERG CFD VWF DHFR NUDT21 NSDHL
NDNF TBC1D31 PPP3CA SLC3A1 HSD11B2 RPS6KA2 MDC1 SLC22A4 APIP KBTBD11 TMT1A EPB41L4B LILRA2 FANCE RAB25 AOC3 RETREG1 TSEN2 NUP85 LRP4 AGTPBP1 CEACAM5 MNAT1 PTPRK NAT1
PAPSS2 MDFIC CCDC91 ATP2C2 PLAC8 SLC39A8 MSLN NETO2 BANK1 AQP3 CETN2 TUBA1A SVIL NDC80 CCNE2 BHLHE41 EPHB2 KIF20A PLS1 P3H2 PCTP LTBP2

Down-regulated or lower (246):
ABCA1, ACSL1, ACTB, ADM, AFTPH, AGT, AKR1C1, AKR1C2, AKR1C3, ALB, ANKRD10, ANKRD28, AP1S2, APOB, APOH, AREG, ARPP19, ASPA, ASPH, ATF3, ATP2B1, ATP6V0C, AZGP1, BBX, BEX1,
BEX4, BRD4, BTG3, CA2, CADM1, CALR, CCL8, CCNE1, CD83, CFB, CHAC1, CHGB, CHI3L1, CHI3L2, CITED2, COL11A1, CP, CRABP1, CREM, CRYAB, CSF1, CTSA, CXCL10, DAAM2, DAPK1,
DCT, DDR2, DDX21, DDX3X, DGKD, DHRS2, DKK1, DLC1, DNAJA3, DSE, DUSP2, DUSP5, DYNC1LI2, EGR2, EGR3, EIF1AX, EMP1, ENPP1, EPHX1, EREG, FADS3, FAM222B, FGA, FGB, FKBP1B,
FN1, FOLR1, FOSL2, FTH1, FTL, G0S2, GADD45A, GAS7, GATM, GJA1, GLRX, GLS, GOLGA8A, GPR137B, GPR37, GPRC5B, GSTA1, GULP1, HERC6, HMOX1, HNMT, HPGD, HSD17B2, HSPA1A, HSPA2,
HSPB1, IDO1, IFI27, IFI35, IFI44, IFI44L, IFI6, IFIT1, IFIT3, IFITM1, IFITM2, IFITM3, IFRD1, IL13RA2, IL1R2, IL32, INPP4B, IRF9, ISG15, JMJD6, JUNB, KDM6A, KLF9, KLHL21, KYNU,
LBP, LGALS3BP, LMNA, LSP1, LY6E, MAN2A1, MAPK6, MAPK8IP3, MBNL2, MBP, MELK, MET, MFAP5, MFGE8, MITF, MMP19, MN1, MT1E, MT1M, MT3, MX1, MYBPC1, NCSTN, NEU1, NIT1,
NR4A2, NR4A3, OAS1, OAS2, OASL, ORM1, OXA1L, P4HA2, PARP12, PDE4A, PDE4DIP, PEG10, PEG3, PFKFB3, PHACTR2, PIK3C2A, PKM, PLCXD1, PLEKHF1, PLIN2, PLK2, PLK3, PLP1, PMEL, PON2,
PON3, PPIF, PPP1R15A, PPP1R1A, PRDX1, PTP4A1, PUDP, QPRT, RASGRP3, RBP4, REC8, RGL1, RGS16, RHOBTB3, RNASE1, RNF115, RNPS1, ROPN1B, RRP12, RSAD2, RTN2, SERPINB2, SHOX2, SIK1, SIRPA,
SLC16A1, SLC2A10, SLC30A1, SLC35G2, SLC3A2, SLC7A5, SLC7A8, SLN, SMAD1, SNAI2, SPINK1, SPINK2, SPRED2, SRC, SSX1, STAM, STARD7, STC2, STMN2, SUPV3L1, SWAP70, TAGLN2, TCEAL9, TF, TM4SF4,
TMBIM1, TNFAIP2, TNFAIP6, TNFRSF11B, TPCN1, TPD52L1, TRIB3, TSC22D2, TSPYL5, TTR, TUBA4A, TUBB2A, TUBB2B, TYR, UGT2B28, UROD, USP47, VGLL4, ZIC1, ZNF281, ZNF331
